# Ebolavirus(ZEBOV)_1day_Spleen_None_GSE57214

Organism: Homo sapiens
Source: Harmonizome dataset GEO Signatures of Differentially Expressed Genes for Viral Infections
Set type: virus perturbation
Association: gene-virus associations by differential expression of gene following viral infection
Measurement: gene expression by microarray

Increased expression (300):
RPS6KB2, LRATD1, DENND1A, PML, ERVFRD-1, PHF12, KDM5C, ANKRD52, SPOP, PRAP1, CYP24A1, PRPF8, DYRK1A, XIRP2, PCMTD2, PPIL2, CNKSR3, SUPV3L1, PHRF1, UNK, COL18A1, MLC1, ATP2A2, NUMA1, MUL1,
ENGASE, UBE2I, UBR4, PPP1R10, RAD21L1, TET3, SNRNP200, SOCS7, SCAF11, FBXW4, PHACTR1, TUBGCP6, ANAPC2, EEF2, ELF2, GIGYF1, OAZ3, HNRNPK, HEATR3, POLR2A, RBM14, STAU1, SMG5, PTGES3L, NRIP1,
PGAM1, CASP9, ASCC2, UPK3A, OPLAH, ATP5MF-PTCD1, CHKB, HDAC6, ZNF609, LIMD1, ZFAND2A, SLC25A25, KLHL11, CHRNA3, IKZF1, GNB1L, RNF31, DTX3, MIIP, SPEN, NFE2L3, AXL, ICMT, CCDC13, GNA15,
SECISBP2L, KDELR1, GFRA2, AKIRIN2, ATG7, CD109, FAAP100, ZBTB22, NUP98, KDM2B, GTF2IRD1, SCAF4, IARS2, SRCAP, PLXNA2, GBA2, MDM2, CEBPG, NOX3, BRF1, TLN1, TAB2, IGF1R, FITM2, CHSY1,
SIK2, ALG10, SPOUT1, GAN, MED12, ASXL1, ST3GAL1, SHANK3, BMS1, ZNF646, TAF3, CTNND1, PLXNA1, NPEPPS, SMARCC2, TAF15, SMG6, URB1, MUC6, ZNF574, TERF2, SNTA1, ABCA7, EEF1A1, STAMBP,
ARFGAP2, LYSMD1, EME2, PLAGL1, ELAVL1, CSTF2, ZNF212, UBA1, THRAP3, SPTY2D1, DDI2, ADAR, DYNC1H1, DBN1, RNF38, SMARCC1, HS2ST1, SUGP1, SVEP1, ABAT, BMP2K, ZNF250, TRAPPC9, CKB, NLGN3,
WDR81, NRL, OR6C6, TNFRSF21, RPL3, ZNF395, VSIR, TAOK2, GNE, SLC16A9, XPO5, DNAJC16, SULT6B1, DEFB119, HNRNPU, CDH7, KDM4B, PDPK1, MPP3, NCOA5, YIPF4, SFN, RILPL1, BRD1, HOXC13,
GBF1, SNX27, ARMC5, TOPORS, HSPG2, ABCA3, COL27A1, TMEM131, FAM168A, LRRC8C, LMTK2, OXSR1, INPP5B, LRP1, BAZ2A, SLC45A4, ACTRT1, GSK3B, SLC9A5, RAD23B, TSC22D2, ZNF462, AFAP1L1, DDHD2, LPP,
DNM2, PDCD2L, MAF1, ITGA9, NDUFAB1, RECQL5, EXOC8, RIPOR1, EXOC2, CILK1, CSNK2A2, DRC3, PIK3CB, PIP5K1A, MPPE1, PTPN5, EIF4G1, MAN1C1, GCN1, STRN4, GJA5, IER3, CYREN, MED28, UAP1,
KCTD14, CIZ1, REST, UBR2, PPRC1, GAK, SPRY2, STT3B, NGB, ZNF703, SIGLEC9, CTCF, SEC23IP, ANKRD40, SLC36A1, HACL1, ZNF687, SENP3, SFSWAP, FBXL3, CSNK1A1, N4BP2, ADO, KPNA7, CRAMP1,
FBXL19, PDZD8, SLC16A3, GPR22, DDX51, ANAPC1, SYCE1, DOP1B, EXTL3, HOXB3, MAN1A2, PARD6G, STXBP5, DLL1, ZNFX1, TSPAN13, PAN2, RABL6, MMS19, RHOBTB1, ZNF697, FBXL7, MRI1, TGM2, NNMT,
GAS7, TMEM127, TATDN2, AGGF1, CD209, NID2, HERPUD2, FAM120A, EIF4A3, SART1, NACC1, OGDH, TDO2, COG7, GDF15, ZSWIM9, UMODL1, AP3S2, AHCYL1, NPR1, TTC22, ARFGEF2, MIPEP, RBP3, RAB3GAP2

Decreased expression (300):
BLOC1S1, NGDN, ACE2, HDIP1, RHBG, AIMP1, SPRY3, TMEM50A, TOR2A, ITGB1BP1, COMMD4, TMEM185A, FGF16, UTP4, KCNA7, ANKMY1, DOCK3, FAAP20, DIABLO, SUB1, YIPF5, BANF2, CTSV, PUDP, UMOD,
DISP3, FRMPD2, OR5C1, TTLL9, OSTC, ATP5MC2, MOBP, LMX1A, EHHADH, TRAPPC2L, SLC26A3, LSG1, IGBP1, RPL27A, RUFY4, RRN3, NSRP1, SGCZ, DYNLRB1, CAMK2A, MRPS33, CLCN1, RPE, SLC35B1, PGM5,
FRG1, BET1L, TLE1, SLC7A7, RAP1A, MED21, UTP14A, SSR3, COPB2, CDK15, NOX4, LXN, UFD1, FPGT, MCF2, PORCN, TMEM91, VPS28, C11orf58, LGSN, SLC27A6, INTS12, TXNDC17, SLC25A47, DNAI2,
TMEM45A, CCDC32, HSF2BP, NSG1, ARPC5, RPF2, CPNE9, PEX3, USE1, TMEM237, PLCD3, CEND1, GET1, YBEY, LOC100129520, OR10G7, HFM1, GDAP2, RRP15, UTP3, MCF2L, ROBO3, CHRNA9, HADH, DENR,
FGFR1OP2, GABRR2, HSPH1, CFAP20DC, SLC26A9, MRGPRX2, S100A11, CAVIN4, SNRPB2, AKAP1, SYN2, CASP6, AKAP14, SDHAF2, TAS2R1, HTR3B, TM2D3, ST6GALNAC2, RILP, PRDM8, SOX15, ARPC3, DECR1, CACNA1S, ESYT3,
DRD5, PYM1, PRMT7, SDHB, PYCARD, ZBTB43, CRB2, RYR3, STK33, LOC285423, IL1RAP, ATOX1, DRC2, TRMT112, ATP6V1C1, LARGE2, ADH5, PTPRU, SAMSN1, CCT2, UBE2D2, AADACL4, NOB1, TRIM9, SDF2,
SH3BGRL3, C1GALT1C1, ZNF655, RGS7, PTK6, SLC1A7, CALR3, OTUD6A, UPK1A, GLT6D1, BPIFB1, EIF2B5, MTIF3, PDCD6, NXT2, GPS1, LTO1, SLC2A7, FAM135B, OPRM1, PRELID3B, CHCHD6, ATG12, ING2, TPMT,
CHFR, PROK1, MMP1, CRLF1, HSBP1, S100A13, CATSPER4, CELF4, KRT14, AK3, BMPER, TMEM192, CLCA4, CSTB, SRP19, TMEM88, SFRP2, NXNL2, VWA3A, RTRAF, DDX21, ZMAT5, APIP, OR5A1, NACA,
TTC1, FUNDC1, RSAD1, GARIN4, MGARP, CCDC146, TSKS, TP53RK, RPL27, KRTAP12-2, TAF7L, POLB, USH2A, BPIFA2, NEUROG3, LAPTM4A, JSRP1, LGR5, SH3GL2, POLR1H, PPIC, ZNF507, CHAT, SOX8, REPIN1,
RPL18, KCNJ15, FLVCR2, BLMH, YWHAE, UBE3D, CLVS2, CABCOCO1, DCUN1D2, TOM1, TTI1, DHRS1, DDO, JAGN1, LDAF1, HTR2B, AMMECR1L, ARMCX3, CPNE7, IGFBPL1, SEC13, PTER, CTNS, KLHL3, OXGR1,
GGT7, LGALS1, TBC1D7, CDK5R2, PPP1R8, DAD1, MSRB2, PRSS38, TUB, CD63, IL1R2, ANKRD34C, RPL38, WASHC3, TSR2, KCNE5, LYPD6, TMEM147, GABRG1, ANXA4, MORN3, NINJ2, FH, EVC2, TAS2R38,
ART1, PABPN1L, UBE2E2, GPKOW, TMPRSS11A, SLC5A10, C1orf50, IDH3G, VAPA, DRG2, JPT2, UBXN4, ACYP1, RYR1, CUTC, SH3BGRL2, MED29, LMNTD1, RALB, RNF25, SERF2, DSG3, TESMIN, SULT1B1, MYOM2

Study: GSE57214
Link: http://www.ncbi.nlm.nih.gov/geo/query/acc.cgi?acc=GSE57214
